Gene set: RP11-173B14.5-ASO_G0261105_AD_10-DEGs
Species: Homo sapiens
Database: Enrichr library FANTOM6 lncRNA KD DEGs
Set type: genes differentially expressed after knockdown, knockout, mutation or overexpression of the named gene
Resource: https://fantom.gsc.riken.jp/6/

Down-regulated or lower (8):
- CEP95 (centrosomal protein 95)
- LMO7-AS1 (LMO7 antisense RNA 1)
- LTBP2 (latent transforming growth factor beta binding protein 2)
- MAP4K3-DT (MAP4K3 divergent transcript)
- MRC2 (mannose receptor C-type 2)
- P3H2 (prolyl 3-hydroxylase 2)
- PDGFD (platelet derived growth factor D)
- TKT (transketolase)
